# BRD-K83972459_JWE-035_PC3_24_h_3.33_um

Organism: Homo sapiens
Source: Harmonizome dataset LINCS L1000 CMAP Signatures of Differentially Expressed Genes for Small Molecules
Set type: small molecule perturbation
Association: gene-small molecule associations by differential expression of gene following small molecule perturbation
Measurement: gene expression by L1000 assay

Increased expression (41):
RGS2, CKB, SERPINB9, HPCAL1, LGR4, IFI6, COL4A3, SLC3A1, ITGA6, H2BC12, DNAJC6, EIF1AY, SFTPB, SRGN, ANXA4, GMPR, ETV5, TSPAN8, STAT1, TPP1, KDM5D, HTATIP2, PLIN2, H2AC6, TRIM2,
DAPK1, H2BC5, RRAS2, SULT1C2, CXCL13, FGFR1, H2BC12L, DDX3Y, MAGEA3, FGFR2, MT1M, PHLDA2, RGS1, QPCT, RPS4Y1, 1060P11.3

Decreased expression (47):
ALDH1A3 AZGP1 CAMK2N1 CBR3 CD14 COL5A2 CORO1A CX3CR1 DPYD ESR1 EXOSC4 F13A1 FCGBP FGFBP1 HOMER3 HTRA1 ID3 IGFBP3 IPO13 KLK5 KRT5 LEF1 MFAP2 MRPS16 NMI
NRN1 PAICS PEX11A PIP POSTN RIN2 S100A14 S100A2 S100A9 SAMD4A SCD SCGB2A2 SCUBE2 SLC2A10 SLC39A6 SNX7 TF THBS4 TPBG VCAN XIST ZFP36L1
